Organism: Homo sapiens
Source: Harmonizome dataset Tahoe Therapeutics Tahoe 100M Perturbation Atlas
Set type: drug perturbation
Association: gene-drug perturbation associations by differential expression of gene following drug perturbation
Measurement: gene expression by RNA-seq

Increased expression (100):
LAMC2, CDK6, MACF1, RASAL2, PALM2AKAP2, DST, GPRC5A, EMP1, ITGBL1, RIN2, EGFR, ITGA3, ASPH, CEP250, TBC1D5, ARHGAP29, RAI14, RSAD2, PPP4R1, JAG1, EZR, VPS13B, KIAA0040, PHF14, RPL7,
ADM, KDM7A, ALDH3A1, CDCP1, ERRFI1, IMMP2L, NSD1, MYOF, SLC2A3, SMAD3, FBXL17, EFHD2, NPEPPS, PLK2, TBC1D2, RBMS3, LIMD1, ENKUR, SHB, TXNRD1, MSN, BCAR3, OSMR, KTN1, KLF7,
CEMIP, SYNJ2, BHLHE40, BMAL2, ARRDC3, DHRS2, ITGB4, SEPTIN9, BBS9, MKLN1, PPP2R2A, RRAS2, ARHGAP21, EGLN1, SEMA3C, ANXA2, DHRS3, BACE2, CSTPP1, SLK, ETS1, DCUN1D3, CDC42BPA, TGM2, MYH9,
CPLANE1, CD47, NIBAN2, PCM1, TMC5, GPATCH4, AKAP6, SSBP2, ADGRG6, MARCHF4, KDM5C, EGLN3, SVIL, DDX6, RPS18, ANKRD28, CDK19, SLIT2, TPM3, AHNAK2, USP24, ZNF148, EIF4B, AKAP11, ADARB1

Decreased expression (100):
- TIMP3 (TIMP metallopeptidase inhibitor 3)
- CD55 (CD55 molecule (Cromer blood group))
- MT2A (metallothionein 2A)
- IL1RAPL1 (interleukin 1 receptor accessory protein like 1)
- SQSTM1 (sequestosome 1)
- MTSS1 (MTSS I-BAR domain containing 1)
- TPT1 (tumor protein, translationally-controlled 1)
- GAPDH (glyceraldehyde-3-phosphate dehydrogenase)
- RBM39 (RNA binding motif protein 39)
- B2M (beta-2-microglobulin)
- PTMA (prothymosin alpha)
- EGR1 (early growth response 1)
- PPP1R15A (protein phosphatase 1 regulatory subunit 15A)
- SULF1 (sulfatase 1)
- GNAS (GNAS complex locus)
- TXNIP (thioredoxin interacting protein)
- ALCAM (activated leukocyte cell adhesion molecule)
- MT1E (metallothionein 1E)
- POTEF (POTE ankyrin domain family member F)
- LOC102724023 (glutamine amidotransferase class 1 domain containing 3B)
- HERC4 (HECT and RLD domain containing E3 ubiquitin protein ligase 4)
- SNAPC1 (small nuclear RNA activating complex polypeptide 1)
- PDLIM5 (PDZ and LIM domain 5)
- NFKB1 (nuclear factor kappa B subunit 1)
- GOLGA4 (golgin A4)
- HDAC9 (histone deacetylase 9)
- KLF10 (KLF transcription factor 10)
- STC1 (stanniocalcin 1)
- RAB7A (RAB7A, member RAS oncogene family)
- CAV1 (caveolin 1)
- KCNMA1 (potassium calcium-activated channel subfamily M alpha 1)
- ARID4B (AT-rich interaction domain 4B)
- TMSB10 (thymosin beta 10)
- RPS21 (ribosomal protein S21)
- HLA-B (major histocompatibility complex, class I, B)
- PALLD (palladin, cytoskeletal associated protein)
- MT1G (metallothionein 1G)
- PHLDB2 (pleckstrin homology like domain family B member 2)
- FLNB (filamin B)
- GNB1 (G protein subunit beta 1)
- RALY (RALY heterogeneous nuclear ribonucleoprotein)
- HIVEP3 (HIVEP zinc finger 3)
- EIF1 (eukaryotic translation initiation factor 1)
- CALU (calumenin)
- PODXL (podocalyxin like)
- TOP1 (DNA topoisomerase I)
- HSPA5 (heat shock protein family A (Hsp70) member 5)
- SLC35F3 (solute carrier family 35 member F3)
- IGF2 (insulin like growth factor 2)
- FOXO1 (forkhead box O1)
- PSD3 (pleckstrin and Sec7 domain containing 3)
- ANKRD12 (ankyrin repeat domain 12)
- HM13 (histocompatibility minor 13)
- RABGEF1 (RAB guanine nucleotide exchange factor 1)
- ADAMTS16 (ADAM metallopeptidase with thrombospondin type 1 motif 16)
- ATP1B1 (ATPase Na+/K+ transporting subunit beta 1)
- LOC112694756 (uncharaterized LOC112694756)
- CLU (clusterin)
- S100A10 (S100 calcium binding protein A10)
- NAP1L1 (nucleosome assembly protein 1 like 1)
- MT1X (metallothionein 1X)
- HLA-E (major histocompatibility complex, class I, E)
- LMNA (lamin A/C)
- SEC31A (SEC31 homolog A, COPII component)
- CLIC4 (CLIC family member 4)
- NFKBIA (NFKB inhibitor alpha)
- DPYD (dihydropyrimidine dehydrogenase)
- GARS1 (glycyl-tRNA synthetase 1)
- SNX9 (sorting nexin 9)
- IRF1 (interferon regulatory factor 1)
- TMSB4X (thymosin beta 4 X-linked)
- PRRC2C (proline rich coiled-coil 2C)
- RPS24 (ribosomal protein S24)
- RRBP1 (ribosome binding protein 1)
- MORF4L2 (mortality factor 4 like 2)
- ASH1L (ASH1 like histone lysine methyltransferase)
- BAZ1A (bromodomain adjacent to zinc finger domain 1A)
- RSRC2 (arginine and serine rich coiled-coil 2)
- FNIP1 (folliculin interacting protein 1)
- ZEB1 (zinc finger E-box binding homeobox 1)
- RPLP2 (ribosomal protein lateral stalk subunit P2)
- ABI3BP (ABI family member 3 binding protein)
- COPA (coat protein complex I subunit alpha)
- HDLBP (high density lipoprotein binding protein)
- ITCH (itchy E3 ubiquitin protein ligase)
- RPS25 (ribosomal protein S25)
- RAP1B (RAP1B, member of RAS oncogene family)
- ANKHD1 (ankyrin repeat and KH domain containing 1)
- NDRG1 (N-myc downstream regulated 1)
- ZNFX1 (zinc finger NFX1-type containing 1)
- ACTG1 (actin gamma 1)
- KRT17 (keratin 17)
- CDH11 (cadherin 11)
- DDIT3 (DNA damage inducible transcript 3)
- PABPC1 (poly(A) binding protein cytoplasmic 1)
- RCOR1 (REST corepressor 1)
- HSP90B1 (heat shock protein 90 beta family member 1)
- YWHAB (tyrosine 3-monooxygenase/tryptophan 5-monooxygenase activation protein beta)
- RPS13 (ribosomal protein S13)
- IER2 (immediate early response 2)

Gene set: Homoharringtonine_Hs 766T
Homoharringtonine perturbation in Hs 766T cell line (Tahoe Therapeutics)
